SLC25A30
Homo sapiens, CM4AI KOLF21J CRISPRi Gene Perturbation Atlas, Harmonizome

Up-regulated genes (196):
ABCA4, ACKR3, ADAD2, AKR7A3, ALDOB, ANKFN1, ANKRD33, ANKRD55, APBA3, APOA1, APOA2, APOC4, AQP1, ARHGAP42, ARMH2, ARSI, ASB17, B4GALNT4, BEX3, BRINP2, BTNL2, C17orf114, C19orf67, C1orf115, C3AR1,
C6orf118, CCDC13, CCDC185, CCDC87, CCN5, CD34, CD8A, CDK8, CFAP45, CFAP47, CHRFAM7A, CLCA1, CLCA4, CMTM5, CNMD, COL19A1, COL20A1, COPA, CORO6, COX7A2L, COX8C, CPNE5, CRIPT, CRTC3, CRX,
CYP2E1, CYTIP, DAO, DCAF10, DEFA5, DLG1, DMRTC1B, DNAI2, DNAJC22, DNASE2B, ERBIN, ERICH3, FAM228A, FAM90A1, FCN1, FFAR4, FIGNL2, FPR1, FXR2, GAL3ST2, GALNT5, GEMIN8, GFRAL, GH1, GIMAP8,
GJC1, GPAT2, GTF2A1L, HAO2, HINT2, HORMAD2, ICAM2, IFIT1B, IGFBP1, IRF5, IRX5, ITK, KCNA2, KCNC2, KCNH3, KPNB1, KRT15, LILRB4, LIPC, LMOD2, LMOD3, LRRC32, LRSAM1, LY6G6C, MMP11,
MPL, MS4A14, MT1M, MTRR, MUC22, MUSTN1, MYADML2, MYF6, NDUFB8, NKX2-2, NMUR1, NNMT, NOTCH2NLB, OAS3, OLFM4, OR4D9, OR52E5, OR56A4, OR6F1, PABPC1L2B, PAX3, PCSK4, PDF, PEAK3, PHF7,
PIERCE1, PIGZ, PIP, PPARG, PRDM12, PRDX3, PRELP, PRSS50, PSG9, RAB4B, RAB6C, RGPD3, RHAG, SCN2B, SCUBE2, SF3B5, SH3GL2, SIGLEC7, SIX2, SLC10A5, SLC22A13, SLC22A24, SLC22A25, SLC25A34, SLC29A1,
SLC49A4, SLC4A1, SLC51B, SLC6A1, SMIM22, SMIM36, SMYD1, SNX18, SP100, SP9, SPATA17, SPINK4, SPRR1A, SPTBN2, SSTR1, STK31, SUFU, SYCE3, TBPL2, TCF19, TCP11X2, TEX29, TEX46, TGM6, TIPE2,
TMCO2, TMEM132E, TMEM168, TMEM176A, TMPRSS13, TNFRSF19, TNFRSF6B, TOMM20L, TRIM29, TRIM31, TRIM77, TSSK1B, TSSK4, TTC22, TUBB8, TYRP1, UMODL1, VAX2, ZC3H11B, ZFP62, ZNF596
